CPC001 VCAP 6H-gr 32191 hydrochloride-10.0
Homo sapiens, Enrichr library LINCS L1000 Chem Pert

Set type: genes differentially expressed after treatment with a drug or compound
Resource: https://clue.io/

Up-regulated or higher (12):
DCAF11, TBC1D1, CDKN1C, CLOCK, ARID4B, IL16, CD40, XK, ABCA1, PRL, MYO1F, GAS2

Down-regulated or lower (11):
ALDH4A1 APOE CCDC33 CCDC40 COL8A1 DCPS DHRS2 GATA3 OXA1L PRKACA RFX5
